cisapride-5305
Homo sapiens, Harmonizome dataset CMAP Signatures of Differentially Expressed Genes for Small Molecules

Set type: small molecule perturbation
Association: gene-small molecule associations by differential expression of gene following small molecule perturbation
Measurement: gene expression by microarray

Increased expression (100):
- ADCK2 (aarF domain containing kinase 2)
- ADGRL1 (adhesion G protein-coupled receptor L1)
- AK1 (adenylate kinase 1)
- AP1S2 (adaptor related protein complex 1 subunit sigma 2)
- ARTN (artemin)
- ASPH (aspartate beta-hydroxylase)
- ASPHD1 (aspartate beta-hydroxylase domain containing 1)
- ATP8B2 (ATPase phospholipid transporting 8B2)
- ATXN1 (ataxin 1)
- BTBD7 (BTB domain containing 7)
- BTF3P11 (basic transcription factor 3 pseudogene 11)
- CAVIN1 (caveolae associated protein 1)
- CCL27 (C-C motif chemokine ligand 27)
- CD22 (CD22 molecule)
- CD82 (CD82 molecule)
- CFAP410 (cilia and flagella associated protein 410)
- CFAP70 (cilia and flagella associated protein 70)
- CIC (capicua transcriptional repressor)
- CLCA1 (chloride channel accessory 1)
- COL1A1 (collagen type I alpha 1 chain)
- CORT (cortistatin)
- CRABP1 (cellular retinoic acid binding protein 1)
- CXCL8 (C-X-C motif chemokine ligand 8)
- DCAF15 (DDB1 and CUL4 associated factor 15)
- DDIT3 (DNA damage inducible transcript 3)
- DTNA (dystrobrevin alpha)
- DTX2P1-UPK3BP1-PMS2P11 (DTX2P1-UPK3BP1-PMS2P11 readthrough, transcribed pseudogene)
- EML3 (EMAP like 3)
- EXOC7 (exocyst complex component 7)
- FECH (ferrochelatase)
- FHL1 (four and a half LIM domains 1)
- FKBP8 (FKBP prolyl isomerase 8)
- FLII (FLII actin remodeling protein)
- GPATCH3 (G-patch domain containing 3)
- HLA-B (major histocompatibility complex, class I, B)
- HPS4 (HPS4 biogenesis of lysosomal organelles complex 3 subunit 2)
- IFI27 (interferon alpha inducible protein 27)
- IFI6 (interferon alpha inducible protein 6)
- IFITM1 (interferon induced transmembrane protein 1)
- IL1R1 (interleukin 1 receptor type 1)
- ITSN1 (intersectin 1)
- KCNG1 (potassium voltage-gated channel modifier subfamily G member 1)
- KCNN1 (potassium calcium-activated channel subfamily N member 1)
- KIF21B (kinesin family member 21B)
- KLHL24 (kelch like family member 24)
- KRT17 (keratin 17)
- LIME1 (Lck interacting transmembrane adaptor 1)
- LIN7B (lin-7 cell polarity scaffold B)
- LRP5L (LDL receptor related protein 5 like (pseudogene))
- LSM4 (LSM4 homolog, U6 small nuclear RNA and mRNA degradation associated)
- MAFF (MAF bZIP transcription factor F)
- MAP4 (microtubule associated protein 4)
- MDM2 (MDM2 proto-oncogene)
- MED16 (mediator complex subunit 16)
- MNX1 (motor neuron and pancreas homeobox 1)
- NDE1 (nudE neurodevelopment protein 1)
- NPIPB15 (nuclear pore complex interacting protein family member B15)
- OGFOD2 (2-oxoglutarate and iron dependent oxygenase domain containing 2)
- OPA3 (outer mitochondrial membrane lipid metabolism regulator OPA3)
- OSBPL2 (oxysterol binding protein like 2)
- PDE4DIP (phosphodiesterase 4D interacting protein)
- PIN1 (peptidylprolyl cis/trans isomerase, NIMA-interacting 1)
- PKP3 (plakophilin 3)
- PLCB3 (phospholipase C beta 3)
- PLCG1 (phospholipase C gamma 1)
- POLL (DNA polymerase lambda)
- PRB3 (proline rich protein BstNI subfamily 3)
- PRKAR2A (protein kinase cAMP-dependent type II regulatory subunit alpha)
- PRR5 (proline rich 5)
- PTPN9 (protein tyrosine phosphatase non-receptor type 9)
- RAB11FIP3 (RAB11 family interacting protein 3)
- RAB26 (RAB26, member RAS oncogene family)
- RAD52 (RAD52 DNA repair protein)
- RASAL1 (RAS protein activator like 1)
- RCN1 (reticulocalbin 1)
- RPGR (retinitis pigmentosa GTPase regulator)
- RPH3AL (rabphilin 3A like (without C2 domains))
- RPL10 (ribosomal protein L10)
- RRP12 (ribosomal RNA processing 12 homolog)
- S100A11 (S100 calcium binding protein A11)
- S100A4 (S100 calcium binding protein A4)
- SGPL1 (sphingosine-1-phosphate lyase 1)
- SGSM3 (small G protein signaling modulator 3)
- SLC16A10 (solute carrier family 16 member 10)
- SLC27A6 (solute carrier family 27 member 6)
- SMAD4 (SMAD family member 4)
- SMG5 (SMG5 nonsense mediated mRNA decay factor)
- SUZ12P1 (SUZ12 pseudogene 1)
- SYNGR3 (synaptogyrin 3)
- TCF7 (transcription factor 7)
- TCP11L1 (t-complex 11 like 1)
- TMEM121 (transmembrane protein 121)
- TMEM183A (transmembrane protein 183A)
- TMOD1 (tropomodulin 1)
- TMT1A (thiol methyltransferase 1A)
- TRADD (TNFRSF1A associated via death domain)
- TRIM21 (tripartite motif containing 21)
- ZDHHC18 (zDHHC palmitoyltransferase 18)
- ZER1 (zyg-11 related cell cycle regulator)
- ZFTRAF1 (zinc finger TRAF-type and ring finger containing 1)

Decreased expression (95):
ACADSB, ZNF668, THAP1, THNSL1, BCL11B, RNF38, ZNF586, LINC00115, RAPGEF6, LOC730101, MORC3, ZNF468, TMC7, KIAA0513, HIRIP3, AKAP12, GUCY1B2, WDR7, SLC6A14, NAA38, METTL2B, MBTPS2, ARHGEF16, CYP1A1, AEN,
ZNF675, ATAD3A, ZNF250, FAM169A, PGP, PPT2, GABPA, CEP97, HSF2, SMA4, UBQLN4, ERCC6L, PIGH, CHCHD3, SLC35F5, SYNJ2BP, GDAP1, CDKN2C, SPHK1, LACTB2, NDST2, POLE2, ZNF23, PMP22, LRRC49,
CWF19L1, TAGLN, ABRAXAS2, RPUSD2, PLAC8, BMAL2, MINDY3, AP1AR, NPY1R, PPP1R3C, NEIL3, LRCH1, H2AJ, PTBP2, B3GNT2, STK16, ZNF205, GPR19, GNPDA1, DNAJC24, ARAF, IRF6, RP2, PIGZ, CENPC,
SGPP1, RAB23, KDM5C, LMNB1, ZBTB39, JADE1, SLC22A5, ZNF273, ZNF571, PROS1, LINS1, QTRT1, SOAT1, MAGEH1, ZFP30, GAR1, DKFZP586I1420, ABCC6, ILKAP, ADGRA3
